Organism: Homo sapiens
Source: Harmonizome dataset LINCS L1000 CMAP CRISPR Knockout Consensus Signatures
Set type: gene perturbation
Association: gene-gene associations by differential expression of gene A following perturbation of gene B
Measurement: gene expression by L1000 assay

Increased expression (250):
STK10, RPS4Y1, CXCL12, NPY1R, SERPINE2, CCL19, S100A7, HPGD, RPA3, POSTN, RPS5, EIF1AY, TMT1A, CALML5, CXCL14, STEAP1, SAR1B, CA12, NAT1, CYP1B1, CLCA1, CD36, WASHC4, LSM5, NQO2,
TUBB2A, SERPINF1, AKR1C3, CYB5A, GSTA4, ANXA6, ARPP19, EMP3, SLC1A1, BATF3, OLFM1, KRT2, CHRDL1, TMEM45A, GATM, FAM162A, CEP15, KRT1, CD48, SPTSSA, PIGB, SPINK5, NTS, LORICRIN, ADH1B,
DNMT3B, LCP1, NHS, PIR, GREM1, NELL2, TMEM14B, KDM5D, GTF2H5, TSPAN8, TLCD3A, PXMP2, PLA2G2A, ACAT2, F12, DNASE1L3, SLC16A1, PRDX4, PSMA2, ANKS1B, SCD, NDUFB6, TMEM38B, PRR7, HLA-DOB,
IMPA2, SLURP1, ALG6, CCR7, DCXR, UBE2E3, PTGER3, CHPT1, PLGRKT, FABP4, FGFR1, CXCL9, CD52, PRKACB, PLN, PURA, DUT, PIP, GGH, BCL11B, WASHC3, PCOLCE2, RAD23B, UGT2B15, SORBS1,
CHN2, SKIC8, DIPK1A, PITPNC1, PTPRZ1, MAT2B, TXN, NDUFB1, TERF1, COXFA4, ANKRD46, RPS17, THY1, PEX2, TFF3, RMI1, PLOD2, CKS2, ADI1, COX7A1, HSDL2, CMPK1, MTERF3, GSTM3, CD2,
MARCKS, COQ8A, HIGD1A, NDN, ANKRD49, PRC1, INSIG1, FADS1, GSTO1, OIP5, ECI2, TGFBR3, CCL13, TNC, EAPP, LGALS4, MMD, PSMD10, MAD2L1, TMX1, PYCARD, CALML3, RSL24D1, NFYB, FERMT1,
TYRP1, CPVL, OCRL, TM2D3, RUNX3, CD300A, ROBO1, RPS25, UGT2B28, NUSAP1, CEP170, CCNG1, THYN1, CD8A, LAGE3, FKBP11, SGPP1, ASF1A, ARG1, ACSL5, ZNF589, L1TD1, KRT10, ISCU, MAPK13,
SQLE, ITGB3BP, CAVIN3, SORD, RPS27L, STRN3, EIF4B, BIN2, ADK, S100B, FASN, HINT1, CDSN, COMMD3, BMPR1A, UNG, NDUFC1, PPP2R3C, UGP2, CTSK, OSBPL8, WIPF1, DMAC2L, RAB4A, UQCRB,
KYAT3, NSMAF, MAD1L1, UBE2B, CYCS, SATB2, PIP4K2A, JCHAIN, FCGBP, COL15A1, ACTR6, TESC, HIGD2A, TMPO, NRN1, PCMTD2, COX7B, DSG1, DCPH1, KANK1, SELENOP, HTATIP2, DEFA5, LCE2B, RCAN1,
HNMT, PLEKHF2, BCL11A, PTTG1, ATP5PD, HS2ST1, CYB561, SDHD, NIT2, DNAJC15, TCFL5, SPINK1, ODAM, CCL5, SELL, NDUFS4, SNRK, SOCS5, CCNA2, GET1, SH3BGRL, TFPI, COMMD10, CYTL1, TXNDC9

Decreased expression (248):
XIC HSPA1A CYP4B1 TFPI2 CCN2 PEG10 FOLR1 ALOX5AP PPP1R13B NBPF10 S100A8 RAB11FIP1 PLK2 DLK1 ATF3 VTCN1 BHLHE41 ENC1 NEAT1 MYOF KRT7 LRRC17 MSLN AMOTL2 EFNB2
TNFSF10 AMIGO2 MEF2C CLIC5 ARHGDIB MUC16 CXCL1 PFKFB3 LIMCH1 SIK1 PLXNB2 RGCC WT1 GADD45A PNMA8A JUP BIK CXCL8 NR4A2 BCAT2 C3 TNFRSF21 FOSB SLPI TNNT1
LY6E MET PTN ANKRD11 EFNA1 TNNC1 EGR1 GULP1 GABRP KLK10 GNAS ANXA3 ZBED2 CTSB RGS13 BST2 CRABP2 UCP2 CNTN1 EPB41L1 RHOBTB3 OLFML2A HBEGF SGK1 BRD4
BLTP2 PROM1 ESR1 INAVA KLK11 LMO2 PLAUR SCGB2A1 LAMP1 ESF1 DTX4 LCN2 NBEA KRT18 NFAT5 ARPC1B TGFB2 SCPEP1 CHD4 CD9 FTH1 CEBPA ASNS PPP1R15A RCBTB2
VEGFA GSN PPFIBP1 RIPK4 TACSTD2 TNFRSF10B NXN S100A11 CX3CL1 AZU1 BMP2 RND3 DYNLL1 LMNA WASL SLIT2 ALAS1 BTG2 DACH1 LOXL2 INPP4B AHR MT1X FOSL2 MXRA7
SYT17 KRT19 LAMA5 EHD3 MBOAT7 CFI FOXO1 SLC2A5 ARID4A IER5 NRCAM NDRG4 AKR1B1 MYRF BLNK IGF2R GPNMB PPP1R9A PKM MITF SUPV3L1 SCG5 MMP10 MT1F EIF5A
FNDC3B SMAD3 ZBTB38 TBX3 P3H2 LAMB1 TUBA4A CTSD PSAP TAX1BP3 ELANE LAPTM5 TRIB3 EDNRA DOCK9 TM4SF1 NCF2 SULT1C2 CUX1 EYA2 AHSA1 PMAIP1 CDR2L CHI3L1 XAF1
PDZD2 SIRT3 CDH2 CPM NEU1 CACNA1D ACTN4 CD55 PRNP PMM2 HMOX1 BRD2 GSK3B ZKSCAN1 EPHX1 GPRC5A SERPINH1 GNA11 TICAM1 MECOM ZNF264 MS4A3 NR4A1 SLC34A2 P4HA2
YBX3 EIF4G3 NRIP3 NFATC3 STIP1 EPS8L2 DUSP4 KLF5 PFKM SMURF2 ADGRF5 S100A9 AGRN TPSAB1 GASK1B CYBB HSPH1 CAVIN1 GAREM1 GLG1 ID1 CAST KRT17 FN1 NDRG1
NEFH PTGS2 PDGFD MDK MPPED2 CEBPB BCL3 SELE H2BC12 ATP9A ALDH3B1 GSR EZR LBH PTPRK TNFAIP2 MYH9 RIN2 MEG3 RGS4 STC2 TCIM EIF2S3

Gene list: GJD3
gap junction protein, delta 3, 31.9kDa. This gene is a member of the large family of connexins that are required for the formation of gap junctions. Six connexin monomers form a hemichannel, or connexon, on the cell surface. This connexon can interact with a connexon from a neighboring cell, thus forming a channel linking the cytoplasm of the 2 cells. [provided by RefSeq, Jul 2008] (NCBI Entrez Gene Database, 125111)
Link: https://ncbi.nlm.nih.gov/gene/125111
